Organism: Mus musculus
Source: Enrichr library Gene Perturbations from GEO
Set type: genes differentially expressed after knockdown, knockout, mutation or overexpression of the named gene
Resource: http://www.ncbi.nlm.nih.gov/geo/

Up-regulated or higher (287):
Fcna, Mknk2, Rps3a1, Clps, Clk1, Klf1, Gm5526, Lyz1, Cxcr4, LOC665506, H3f5, LOC433053, Oaz1, Prss3b, Lbr, Rpl14, Ankrd44, Igh-VJ558, Gimap3, Cd81, Calr, Zg16, Ywhab, Itgb7, Sipa1,
BC094435, Stk10, Crip1, Cr2, Mki67, Alb, Gpx4, Rnf130, Prdx2, Akna, Arhgef18, Csk, Reg1, Dnaja1, Rpa1, Lamp1, Rcsd1, Coch, Dgkz, Mfge8, Add3, Ighg, Ech1, Ddit4, Abhd17a,
Limd2, Rpl31-ps17, Ca1, Atp5pd, Ndufb11, Higd2a, Ppp1r18, Tnfrsf13c, Tmem176b, Pld4, Blvrb, Igkv6-23, Arhgap45, Ncf4, Iglv1, Ltb, Slc40a1, Stk17b, Ndufa13, Tma7, H2bc13, Bnip3l, Rpl7, H2-Aa, Tyrobp,
Oat, Rpl17-ps10, Igfbp4, Gpi1, Ube2c, Ighg2b, Psap, Dynlt1a, Ppp1cc, P4hb, Snx3, Gm12481, Cd5l, Rps26, Gnb2, Cd19, Ccl21a, Rabac1, Klf2, Sh3bgrl3, Hebp1, Emp3, Rpl26, Rpl39, Taldo1,
Ctsc, Tuba4a, Rnase1, Cd74, Cpa1, Try5, BC017643, Eef2, Cd37, Rps27a, Ppm1m, Evi2b, Btg2, Arpc3, Mcl1, Itgb2, Myl6, Eef1a1, Hmgb2, Ctsd, Il16, Etfb, Adgre5, Laptm5, Slc25a37,
Cela3b, H2-Eb1, Tmsb4x, Bgn, H2-DMa, Trav9d-3, Man2b1, Cela1, Myl12b, Eno1b, Cox6a1, Rpl3, Neat1, Hmgb1, Hsph1, Pld3, Plvap, Rhd, Ypel3, Selenop, Cnn2, Ighm, Aqp1, Tmcc2, Hmox1,
Fxyd5, Igkv8-30, Rpl27a, Gm6788, Gnai2, LOC100503721, Tent5c, Arpc2, Blk, Cd52, Gdi2, Mup7, Oaz1-ps, Gm2a, Gga2, Cpb1, Rnf181, Lst1, Cox7a2l, Tuba1b, Ctse, Vcam1, Thy1, C1qa, Eif3f,
Cel, Glipr1, Ptpn18, Fermt3, Stab2, Elovl5, Gltp, Ppp1ca, Prss2, Itm2b, Amy2a4, Ctrb1, Cd79b, Ctrl, Jchain, Ca2, Ctsh, Ftl1, Txnip, Ctsa, Hexb, Dnajb1, Cd3d, H2-DMb1, Lyz2,
Mylip, H2-Ob, H2ac23, Eif4a2, Rpl28, Cd79a, H4c3, Ucp2, Tubb5, Hemgn, Cela2a, Flna, LOC381765, Ero1a, Paip2, Sash3, Cd24a, Lck, Stk38, Sdf2, Plbd1, Spib, Saraf, Rpl4, C1qc,
Wasf2, Ctsb, Hmbs, Lgals1, Tgfbi, Tprg1l, Dgka, Ephx1, H2az2, Pnliprp1, Rps6-ps4, Gdpd2, Uqcrh, Csf1r, Ighg3, Rpl5, Coro1a, Slbp, Pcna, Crip2, Trf, Rnf167, Mbnl1, Tcf21, Tsc22d3,
Rasa3, Cxcl12, Apoe, H3f3a, Arhgef1, H2-Ab1, St6gal1, Ahsp, Pnlip, Slc4a1, Rsrp1, Plcg2, Gpx1, Creg1, Rrm2, Dynll1, Add1, Lmo2, Adcy7, Arhgdib, Rac2, Hexa, Hvcn1, Cst3, Alox5ap,
Smim14, Cyb5a, Ubac1, Gstp1, S100a9, Calm2, Tsc22d1, Ppib, Rps4x, Tmem14c, Morf4l1-ps1, Txndc5

Down-regulated or lower (313):
Ppa1, Ifi27l2a, Fpr2, Ccl3, Apex1, Gm8096, Timm23, Ifitm2, Ogfr, Acod1, Ly6c1, Ccrl2, LOC100044627, Igtp, Cd40, Clic4, Basp1, Tomm5, Cxcl5, 1200015M12Rik, Ifrd1, Ifi47, Atad3a, Lgals9, Tmem243,
Marcksl1, Sqstm1, Jun, Ptpn1, Shisa5, Sdhaf1, Rnf19b, Gar1, Gm3150, Ifit1, Cxcl9, Upp1, Gm13430, Nfkbia, Aprt, Gzma, Nop56, Pnp2, H2az1, Bcl2a1a, Psmb4, Fth1, Psmb7, Cxcl13, Nme2,
Il1b, Bcl3, Nucleolin, Wdr74, Ptma, Trafd1, Cxcl11, C1qbp, Atf4, Atrip, LOC100504949, Ybx3, Swap70, Procr, Plec, Ifitm3, Glipr2, Atf3, Nsun2, Mt2, Parp14, Lcn2, Errfi1, Tgm2, C2,
Tnfaip2, Usp18, Oas1a, Eif3c, Hsp90ab1, Aars1, Psma7, Nhp2, Nop10, Il2rg, Psme1, Ebi3, Ly6a, Ifit2, Eif4a3, Myc, Tnip1, Ifi44, Tapbp, Marchf5, Rsl24d1, Il4i1b, Hk2, Il6, Stat1,
Fus, Saa3, Oasl1, Rhob, Isg15, Marcks, Slc3a2, Ifi211, Ppan, Rbm3, Chmp4b, Trim30a, Gm3579, Stat3, Srsf5, Mndal, Ranbp1, Eif4a1, Ifih1, Mt1, Erdr1x, Irf1, Nars1, Csrp1, Gzmb,
Socs1, Ccl2, Pml, Syngr2, Birc3, Fabp5, Eif1, Gars1, Junb, Gbp3, Irf8, Ms4a4c, Srm, Hif1a, Ms4a6d, Dusp1, Rnf149, AW112010, Gbp2, Gbp7, Ccr7, Tpst1, Ifi205, Rela, Plscr1,
Sdc4, Ubald2, Sf3b3, Slfn2, Fcer1g, Nfkbib, Cnn3, Tnfrsf4, Ddx39a, Pim1, Slc15a3, Iigp1, Serpina3n, Serpine1, Cxcl1, Dusp2, Tnfaip3, Ifitm1, Cybb, Plac8, Ccnd2, Ccl5, Parp9, Cycs, Daxx,
Selenow, Pcbp1, Irf7, B2m, Psme2, 3930401B19Rik, U2af1, Zfp36, Txn1, Dhx58, Tgtp1, Arid5a, Eif6, Cd83, Hp, Ifit3, St6galnac4, Phgdh, Col4a1, H3f3b, Ubd, Srgn, Akap12, Mif, Ldha,
Hnrnpd, Nmi, Anp32b, Tubb6, Ifi30, Col4a2, Fscn1, Helz2, H2-T23, Cstb, Oas3, 1200016E24RIK, Timp1, Hint1, Lgals3bp, Psmb10, Gbp2b, Eif5a, Sod2, Cxcl10, Il18, Psma2, Cebpb, Fbl, Cxcl2,
Cd44, Fcgr4, Rrs1, Cd274, Ctps1, Timm10, Pnp, Cytip, Hpx, Eef1e1, Rsad2, Cd14, Ehd1, Batf, Ccl4, Socs3, Rap1b, Il1rn, Bst2, Srsf2, Prmt1, Oasl2, Ifi209, Actb, GM3601,
Snrpb, Dusp16, Oas2, Odc1, Eif3b, Ifi35, Nfkbiz, Irgm1, Samhd1, Litaf, Cdkn1a, Rtp4, E430024C06RIK, Ddx24, Mmp13, Banf1, Hax1, Psmb9, Chchd4, Egln2, Icam1, Psmb8, Slfn4, Rps27l, Ran,
Rcc2, Myd88, Larp1, Tomm20, Rgs1, Rrp9, Saa1, Mrto4, Parp12, Shmt2, Erh, Iscu, Marco, Slfn1, Eif3g, Isg20, Tspo, Zbp1, Snu13, Slc7a5, Serpina3g, Ccl12, Hck, Hbb-b1, Gm13889,
Csf3, Hmga1b, Wars1, Lilrb4a, Il33, Mybbp1a, Prdx6, H2-L, H2-K1, Naa20, Tomm40, Gadd45b, Mx1

Gene list: Dusp1 KO mouse GSE3565 sample 801
Study: GSE3565
